# SARS-BatSRBD_12Hour_23935999_GSE47962

Organism: Homo sapiens
Source: Harmonizome dataset GEO Signatures of Differentially Expressed Genes for Viral Infections
Set type: virus perturbation
Association: gene-virus associations by differential expression of gene following viral infection
Measurement: gene expression by microarray

Increased expression (300):
AEBP2, SPAST, TNFSF10, DLD, ATP5PB, FNDC3A, ZRANB1, CWC25, SP3, RBM17, MCTP2, PTGDR, DDX46, OVCA2, PLCG1, MAP2K4, DBI, SLPI, PMPCB, CCDC28B, NECAP1, GLYATL2, GRAMD2B, C19orf33, LOC100507131,
GK5, SLC1A3, LIPT1, GPC2, DHX35, HACL2, IDH1, AP1G1, SFXN4, TTC27, CDC27, MPHOSPH8, MXI1, ANKRD36BP2, PFKM, PTAR1, CWF19L2, RPL19, MIR29B2CHG, POU5F1P3, CAPN8, ZNF283, DTNBP1, MAGT1, ALDH1A1,
ZKSCAN5, ETFB, ZNF8, RPLP0P2, NBPF11, STXBP3, MSANTD4, CCDC6, HSBP1L1, FANCL, HNRNPA3, PIK3R1, MMUT, OPHN1, ZNF562, ANKRD13C, ARID5B, CUL4A, ENOPH1, UQCRH, GPX1, FPGT, RMI1, H3C1, SMAD1,
DMTF1, NFX1, ZNF234, LCE2A, PABPN1, TMEM230, RPF1, ZNF14, SNHG12, RBBP7, PSME3IP1, TMEM177, ZNF486, NTF4, RPL38, ZFP62, GOLGA1, CYBRD1, HACE1, ZBTB35, GCA, MCM8, KRT10-AS1, PSMB6, BTN3A2,
STEAP2, UBE2D3, TIGD2, ACOT2, ZNF548, ODR4, RASSF9, MFAP1, LUC7L, PGAP3, CYP4F8, C2orf69, LOC257396, CISD1, SEMA4G, DORIP1, HP1BP3, PARN, SFTA3, RNF144B, UGP2, AIFM1, ZZZ3, KRT32, ZNF16,
ATP2B3, ALPK1, AUH, ZNF502, RBM18, WHAMM, UHMK1, MRPL40, ZNF594, VSIR, LYSET, DMAC2L, CHST4, SLC5A8, ZNF418, ANKRD36, BRPF1, MGC16025, GGA2, UBE3A, SLC16A7, KLHL2, NUP133, MPIG6B, ARID4B,
VIL1, ZNF550, NEAT1, GCNA, SUZ12, AASDH, ETAA1, NT5DC1, ATOSA, NDUFB8, MED19, FNTA, TNNC1, ANAPC4, PPP1R9A, ZNF274, EEIG2, GOLPH3L, NFU1, SEPTIN6, PYROXD2, SULT1A2, ZNF200, GIGYF1, CLINT1,
KLF11, SYNRG, CEP350, DAAM2, NDUFA8, GPBP1, FBXO28, RFXAP, EIF3K, RPLP2, MIRLET7BHG, PMS2P2, SRSF10, TCAP, WFIKKN1, PSMA1, GCLC, TMEM38B, PDS5A, RPS20, KCNIP2, EIF3H, PRELID2, ZNHIT6, RBPJ,
ALKBH2, PIGM, MAMDC4, ING3, EPC1, ITPA, EBP, TRAF6, KCTD6, RPL10A, ALDH2, SCGB3A1, WAC, ACO1, GPATCH4, TMEM106B, ZNF107, OAT, NAV1, CYP2D6, RPL37A, PTP4A3, SLC5A5, ZNF518B, GPR137B,
ANKRD17, ARHGAP12, MKKS, PLS1, NDUFS7, TMEM120A, RPL28, ABT1, BICDL2, GNAQ, MDN1, MED11, RTN2, NAPSB, EGFL7, ZNF552, CDKN1B, ZNF92, NARS1, KLHL24, USP16, RERG, PHF6, ADHFE1, TPTE,
LIFR, FXR1, RAD1, MATN4, NR3C2, OXSM, DCLRE1A, ASH1L-AS1, UROS, SRRM1, RNF169, MAGEH1, HMGCS1, TSC22D1, KLHDC2, ALG8, FAM162A, HSPA5, NUFIP2, PPP2R5C, RPS9, TMX1, ZNF671, BAZ2B, PTGFR,
TAS1R1, MGST1, PCGF5, DUSP12, PCNP, FMO5, MKRN9P, TNPO3, PHYHD1, RAB4B, KDM6A, NR3C1, LNX1, CLCNKB, DNAJC4, NAGPA, RAB15, PWWP3B, BLOC1S5, KITLG, ARHGEF9, SLC9A6, ZNF573, DDR2, TDP2

Decreased expression (300):
RNF32, CAMKK2, HSPE1, ABITRAM, MORN4, PTP4A2, KLHDC10, SEC13, SIRPA, TPPP, MTHFD1L, ITGB3BP, CFAP95, SLC35F2, FOSL2, ZNF593, LY6G5C, MT2A, BIK, GDF15, FAM86EP, NUP153, SPATA17, SLC12A8, CFAP300,
KDM4D, RRAS, TUBB4B, DYRK3, CTPS1, MARVELD2, LOC729887, KIAA1191, CCDC69, PHLDA1, PRDX5, ZCCHC3, NKIRAS2, C8orf48, PPP1R18, PARK7, DOLK, DRC8, MAGI2, DYNLL1, KCND2, ECRG4, SH3BGRL3, KCNK1, POLR2D,
LOC100287015, TMEM158, BICD1, C19orf73, PAM16, PIH1D2, CMYA5, RBP1, BCAR3, S100A10, MYO1E, PCDHB14, AGR3, RTCA, NAA20, COQ10A, EIF4E3, PLAC8, CYSTM1, CNN2, HSD11B1L, BTG2, CD6, LOC400684, BAG2,
CTSB, RAB14, RFK, ST8SIA1, TMTC1, EBNA1BP2, LINC00467, CFAP96, FEZ1, NAF1, CATSPERD, MCUB, SIK2, LRRC23, GAS7, EPAS1, DRC12, FAM86C1P, APOLD1, CD109, PGM5-AS1, TOM1L2, ARL3, MEX3D, GNG5,
ABCD1, LRRC43, SLC16A14, PHOSPHO2-KLHL23, MRPL53, SLC39A4, DYDC1, MORN2, PPP1R14B, PPM1E, DYDC2, ACTG1, ANAPC11, JAZF1, LRRC37BP1, DNM2, RIPK2, TMEM231, KIF2A, ABCC2, SCHIP1, MOSPD3, CFAP52, STOX1, IL17RD,
RLN2, ACSM1, EIF1, PLK3, SCNM1, ARPP19, IGSF8, SIX3-AS1, STK35, PNO1, MAPRE3, CBX5, SAP30, HSBP1, RHBDD1, MRPL52, VCF2, SNRNP25, C1QTNF12, NXN, GAS2L1, JPT1, AKAP14, FBXO36, CSNK1E,
CETN2, DNAAF6, GNA14, ASAP2, VRK2, TUSC2, LRRC57, EHD2, TRAF5, ALKBH5, CA5B, TGFB1I1, DYNLT1, DNASE1L1, ACTR1B, LARP1, LRRC8A, GDNF, DBN1, DNAI3, UBE2L3, KIAA2013, OTUD5, THSD1, KALRN,
SLC2A1, ZNF214, CNTRL, BTBD16, PINLYP, FMR1, IMPACT, CAPSL, NAA40, CIMAP3, AP2B1, ANKRD45, CHST7, AKAP13, SELENOH, FKBP5, SAP25, DPYSL3, TEKT1, AZIN1, WDR86-AS1, TPGS2, ARMC9, LPGAT1, MGC39584,
MXRA7, PRPS1L1, HS3ST1, DPY19L2P3, PIWIL4, ZNF598, TUSC3, ELK3, SPRYD3, BBS5, COL12A1, ITGB8, NLN, RGS5, PLTP, CABCOCO1, DIAPH2, RAB34, HSPA2, AGFG1, PEA15, GEMIN8, STUB1, PDE6B, CD99,
NOLC1, WDR82, RAD23B, HCG4, FAM169A, MORN5, ZNF524, FDXR, SNX9, RIIAD1, LETM2, ACTR3B, LMTK3, TRIM8, MILR1, PUSL1, PHYHIPL, FCF1, ODAD2, IL22RA1, ZMYND12, CHGB, SURF2, HMGA1, PRICKLE2,
GRB2, RNF5, RDH14, PSME3, RAB32, MRPL50, ARF4, HOXA4, SPACA9, KCNMB2, LEPROTL1, TTL, LAYN, LIN52, AQP7, TSEN2, MARCKS, DYNC1LI2, HOMER1, FAM187A, FAM81B, MON1A, LTO1, TACSTD2, C1orf74,
AHNAK2, COL16A1, FAM174A, REEP6, E2F3, PPP1R35, BTBD1, ITGB1BP1, BCO2, IFT25, C22orf23, SHROOM1, ASAH2, GPR107, URB1-DT, TRIM32, HSPBP1, TUBB6, CIT, GRB10, TTTY14, ROPN1L, GPC1, PLPP5, PDLIM7

Study: GSE47962
Link: http://www.ncbi.nlm.nih.gov/geo/query/acc.cgi?acc=GSE47962
